Organism: Homo sapiens
Source: Harmonizome dataset RummaGEO Drug Perturbation Signatures
Set type: drug perturbation
Association: gene-drug perturbation associations by differential expression of gene following drug perturbation
Measurement: gene expression by RNA-seq

Increased expression (820):
FAAH2, CYB5R1, ZNF548, N4BP2L1, ERCC6, AMPD1, HMGCL, URGCP, THBS3, HLA-DPA1, SPRED2, PTPRD, SGSM2, ABTB1, TRPT1, AJM1, EXTL3, SGK1, FDXR, ACO2, BBS4, CADM1, TMEM129, MOGAT3, SEC24C,
PLEK, NDUFC1, APOBEC3F, CTSB, RNFT1, PPOX, ARPC1A, PLAAT4, MRPL41, ASAP2, FHL2, MDM2, MAP3K12, CD70, DSCAM, STK32C, DNAJC27, COG4, GALC, NADK, SORCS3, CHIC1, NPTN, GRAMD2B, PEDS1,
NDUFA3, AGPAT3, SESN2, KIAA1191, TMUB2, CAPRIN2, ARFGAP2, ACADVL, IL10RB, EDA2R, CDK6, ZER1, AIFM2, PDK2, COPS7A, PAQR6, PIGU, SNX12, MTSS1, FLCN, MAU2, RINL, SPRED1, KMO, TBC1D9B,
PIR, GNPDA1, DENND4B, SLC25A20, RNASE3, FNDC3B, CPM, UBR1, MYO5B, HDAC5, ERC2, TANC2, APOL2, DIP2A, ZNF213, SERPINI1, PPP1R15A, NDUFB9, TRPM8, GPR108, CLU, TBC1D1, RABGAP1L, ACAD11, ABCC5,
POTEC, AGO4, SRGN, IFI6, RASSF4, BAX, PPP6R2, DTWD1, PPIP5K1, MED12, WWOX, TNFRSF10D, BCL11B, RND3, ALDOB, HMCES, CBX6, SGSH, SMIM19, OFD1, YPEL5, MCRIP1, ATP6AP1, ZNF337, COPA,
PRICKLE2, TRIB1, VWCE, PPP1R12C, WASL, SFTPA2, PLEKHA8, TAF9B, MOGAT1, B4GALT3, RNF19B, FAT1, H2AC6, TKFC, RHOBTB3, HBP1, AMDHD2, DVL1, RO60, ARMCX2, PNKD, ZNF189, RING1, PCED1A, GALNT11,
PLAC8, ZMIZ2, PARP10, PRR29, CELSR3, RUBCN, EPHX2, IL21R, SAMD9L, MTFR1L, RNF146, EIF2AK3, SNX17, B4GALNT1, GGCX, ITGB8, PEX6, HSPG2, TAOK2, OGT, SEC14L2, LIN7A, TIMMDC1, XKR8, SYT12,
CORO7-PAM16, FTL, KIFBP, TNFRSF14, TMEM131, ASPH, PLXNB2, ANKRD52, IL2RG, CD200R1, WDR19, SAT2, TCTA, TK2, GALK2, PPP1R11, LTAP1, SYNE1, BTBD3, GSDMC, LRRC49, CREBRF, PCDH18, TP53BP1, KIAA1217,
IGFBP3, SELENON, SHROOM4, CAV2, BLTP3B, HMHB1, CCNL2, LAMTOR1, CD48, BAK1, CYSLTR1, NAGK, TAF13, DTX3, UGT3A2, RPGRIP1L, IRAK2, TRIAP1, FLRT3, CTSD, PIGP, ACY1, WDR45, SUMF2, IFT27,
ERMARD, TMEM134, WHRN, HIGD2A, ZNF862, NDST2, MFAP3L, SGTB, NSF, ZBTB37, DHX30, TRIM2, FBXL19, NINJ1, NADSYN1, ZHX2, H1-2, GNG7, N4BP2L2, RFNG, DAPK1, ANXA4, BIVM, HMOX1, HSF4,
DYNLT3, YJU2B, RASSF6, ASXL3, KHNYN, IFT172, ZNF580, CAPNS1, HECW1, ACD, FAM167A, SPPL2B, SELENOP, DPF2, SMURF1, TRIP10, TMEM80, CARMIL1, AMZ2, KLRC1, HSH2D, ATP6V0A1, CCS, MEGF8, PYGB,
SYNJ2BP, FURIN, LAPTM4A, NOTCH2NLB, SLC35H1, LARGE1, IKBIP, KLHL4, FMO4, PLCB1, FAM227B, RPS6KA1, GFRA1, SERPINB6, TNFRSF10B, PDE3B, FBXO10, UBE2QL1, MICAL1, AGPAT1, PCDHA4, GCSAM, LIMS1, SWI5, CXCL10,
METAP2, RTCB, DNAJB9, TMEM229B, SIL1, PHYKPL, PLK2, PLK3, TCN2, OAS3, TMEM127, SOCS4, H4C15, NUGGC, GAB2, NIT1, CDC14A, CALCOCO1, ACOXL, ARL2, KLHL28, PSMB5, CD53, CLCN7, NEK6,
SDHC, HS1BP3, C11orf68, SLC7A6, MAGEB18, XPC, ZNF260, ZNF775, CLN5, GOLT1A, PHLDA3, TMEM179B, SYTL2, ADTRP, ITPKB, FEZF1, SIDT1, RENBP, TOB1, PCDH1, HBB, NOP53, EIF4G3, BLCAP, RAB30,
COQ9, ERN1, PIK3IP1, ARMC9, R3HCC1, GOLGA6C, HEXA, SYNGAP1, PRPF40B, ARHGEF11, PIDD1, UBXN6, DCP1B, DYNC2LI1, TGFBR2, TAOK1, CCDC90B, RNF207, BECN1, SERINC1, DENND2B, TOM1L2, VRK3, RNF11, PDCD4,
SLC3A2, CCDC144A, TSPYL1, SYNGR2, PRDX5, ZP4, HHAT, ANKRD23, PFKFB2, TBC1D17, ABHD17A, MAPK6, ERBB2, ORMDL3, OSTM1, PLEKHJ1, FAM222B, GAMT, UTRN, NABP1, TNFSF9, SH3BGRL, ARHGAP6, LAMP3, FAM135A,
ARMCX6, TMEM255A, LRSAM1, ATP10B, SELENOS, BLVRA, ARSA, GSDMD, IMPA1, SLC35A4, NFE2L1, ARL8A, SAFB2, GABARAPL1, ORAI3, SLC17A5, ZNF780A, SNX29, BSG, MRNIP, GADD45A, SLC12A6, INAFM2, CSGALNACT1, RPS27L,
LY9, COX7C, IZUMO4, WASHC2A, PLPP1, CIC, CLSTN3, RPL23, STAT2, TM7SF3, FAM234A, MAPRE3, PARP3, SCRT1, GLG1, GOLGA8A, ATP8A1, PRDM1, NDUFB5, NAMPT, ZNF79, NUDT16L1, CLDN12, TNIP2, TP53I3,
ISCU, STK36, NKIRAS2, LRPAP1, HPS1, PDE4B, APOBEC3C, WBP2, TECPR1, SESN1, RNF111, WSCD1, TMEM140, PCNX4, APBB3, JAZF1, RETSAT, EXT2, SH3GL1, MAGI2, PNPLA6, DENND1C, DLGAP3, DKK1, FBXO22,
PHYH, TEC, SLC23A1, VPS18, RAB5B, ZNF512B, THAP6, EEIG1, CXCL13, PLCXD2, ZNF322, MAP2K2, CDC42BPA, PIP4K2C, QTRT1, HERPUD1, NFKB2, PSKH1, ZNF18, GIGYF1, CASP8, RNF103-CHMP3, SLC35F5, AKIRIN1, ING4,
PLCG2, HSDL2, FCRL6, ATOX1, ARID5B, RIOK3, NGRN, KLC1, CRACR2B, MAP3K13, MAGEF1, AGBL5, PUDP, ADRB2, STAT4, GGT7, BTBD8, AKIP1, KLC4, RAB1A, DRAM1, MAP3K10, ATG9A, CIZ1, ZFTRAF1,
DOCK4, NHLRC4, ZNFX1, FGD4, KDM5B, RNF44, SHISA5, ICAM1, MINK1, STRA8, SMPD1, TCEAL1, CASC3, BLNK, GOLGA1, SLC7A11, ZNF688, CMTR2, NIPSNAP2, INPP4B, ABHD4, ZFYVE16, BTBD2, POFUT2, RGS1,
IP6K2, HELZ2, RBMS1, NLRP1, PTGS2, TRIM25, TXK, TMEM184B, KCNA2, MINDY1, RECQL5, NCK2, PMVK, CRYBB1, GABRR2, NUDT13, PDE4D, ST8SIA4, P3H1, CD28, METTL27, VPS25, NLRP5, MXD4, ANKRD50,
C1QTNF6, LAPTM5, WDR17, KY, DMAP1, STK4, YIPF1, NOTCH2, UPF3A, MPZL3, RRAGA, TRIM69, MAP4K4, ATM, LGMN, IDS, STX6, ENTPD6, TMC6, ZBTB7B, ARAP1, NUAK1, CFL2, LCA5, BBC3,
COG7, LDB2, TMEM63B, CPT1B, FCMR, DAPP1, HS3ST1, APOL1, CHAC1, ESRRA, TLR4, PKHD1L1, TFIP11, GABARAP, PABPC1L, IER5, SUCO, MIEN1, CSAD, NCMAP, SCNN1G, CCND2, ZMAT3, BAG6, NTPCR,
SLC2A3, GALNT3, SGIP1, RASGEF1B, DYRK1B, MAN2C1, DAG1, C5orf63, CD74, EI24, PARP14, CD82, PI4KB, STARD10, GRHL3, ZEB1, WASHC2C, RBM5, PCMTD2, FOXP1, ZNF524, CCL4L2, NECTIN1, SGPL1, BTG2,
CSRNP2, MIB2, ICAM3, FAM169A, TSTD1, AASS, CHPF, PCYOX1L, GPCPD1, MBTPS1, FAM50A, POLI, LILRB4, DCBLD1, ACSS1, HIVEP1, NEFM, FMC1-LUC7L2, SOS1, CPEB3, CYTH1, NCSTN, AEN, ZSCAN29, TMEM250,
ZNF608, GOLGA8B, GON4L, TPM1, CYSTM1, TLCD5, FUCA1, HSDL1, RELB, TMEM87A, CLYBL, PMAIP1, HGSNAT, EZH1, PER1, C1D, TTC12, CTNNB1, PACS1, SLC18B1, CASP1, MEF2D, E4F1, SLC35D1, BTN3A1,
FAM234B, ADAM28, KIAA0319L, CCPG1, FLYWCH1, MAMDC4, AMMECR1, FKBP8, LMBR1L, ADA2, HIF1AN, SLC67A1, SLC25A45, NBPF10, PTPN22, IP6K1, R3HDM2, DYNC2H1, HRAS, NBR1, SIK3, RNF14, KATNIP, C6orf120, CYB5D2,
LAMC1, NLRP11, RPL12, PINK1, CLDND1, TRIM32, BLZF1, APOBEC3H, ARID4A, RAB11FIP1, CSNK1E, TET2, SDCBP, PTPN14, NPC2, NIT2, NFKBIZ, MORN4, KCP, SH3GLB2, OAS1, GALNT15, FBXW4, RAB24, INKA2,
KCNN3, ADCY1, NRBP1, ATF3, FOXO4, HLA-DRA, RNF139, ABHD8, P4HTM, DDB2, ZDHHC14, GLS2, TRANK1, TMEM254, DSTYK, ADAM29, VWA7, BTBD9, PBXIP1, PHF1, RTP4, MERTK, DGAT1, BRSK1, CSNK1G3,
PROX1, LRRC41, EIF2D, GPR155, CCDC57, TMPRSS2, TRAF1, ATP6V1E1, PIGO, RPP25L, SEMA4B, FCHSD1, PLEKHM2, ANAPC16, CDPF1, HBD, SQSTM1, RALGAPA1, ATOSA, APPL2, PLA2G15, ZNF496, POLH, ULK1, SNRPN,
PTPRM, SLC2A11, VPS52, MAPK8IP3, OSBPL1A, CDC50A, SPG11, NT5E, NECTIN3, PHPT1, RETREG2, ZSCAN26, MOB3A, TG, TTC14, TEAD1, FNDC3A, HNRNPH2, POU2AF3, USP32

Decreased expression (1510):
CCDC34, CDC27, NONO, OGFOD1, FBXW2, SAAL1, TDRKH, MAZ, TEX15, DCTPP1, TTK, CENPI, CYCS, RUVBL2, FAR1, FBH1, ARHGDIB, IL27RA, LUC7L2, SLC7A5, TRA2B, COASY, SPTBN2, ZNF3, GINS2,
LPCAT1, PRPF40A, DHX37, EHD4, EID1, RAD18, REEP1, MIS18A, KIF21B, TMEM64, PEX5, TUBA1C, SCARB1, SRGAP2, PRC1, ACACA, BCL11A, KLHL8, SNAPIN, TRERF1, GRSF1, FBXO41, ACTG1, LDLR, PIM2,
HOMER2, RXRA, CLPTM1L, MELK, TNIK, PODXL, TNPO3, MARS2, ITGAE, EPOP, DERL3, PM20D1, TXNDC12, ZDHHC16, HMMR, ADD3, QTRT2, IFI30, PARP1, UFD1, BUB1B, YDJC, SRSF10, PARVB, WAS,
INF2, IDH1, PDE4A, SRMS, SRRM1, MGAT5, HOOK2, GEMIN5, HSP90AA1, CCNA2, MIMS1, DROSHA, EMB, RFC2, FCHSD2, NUF2, SUMO2, INO80, NCBP1, SPC24, BMP8A, PRXL2B, C21orf58, METAP1, LRRC59,
NRN1, CNOT1, DEPDC1B, PRDX2, PRPF4, SERTAD2, CDK14, SPC25, UACA, RPIA, NOLC1, FANCD2, HSPH1, ACSL3, CNOT6, PABIR2, PIK3R4, ATP2A3, DNM1L, SMARCB1, CLOCK, ARSI, CDC25A, NEU3, EIF2AK1,
DBF4B, BAZ1B, SRSF3, AKR1B1, FBXO5, CENPO, IQGAP2, TCP1, NHSL3, NANS, SLFN11, RECQL4, NUFIP2, SMOC1, ATAD3B, ODF2, SINHCAF, CD99, LRRC20, UHRF1, SUN2, SLCO4A1, ACOT7, VTA1, TLE3,
PDP2, PHF6, PEBP1, LRRC8A, ACBD7, SMG7, MCM3, CAMK2A, MED14, RAD23B, MPST, ACTN1, BRI3BP, WDR76, ATIC, REEP4, KCNQ5, NPPC, CBFB, UBQLN1, EPS8L2, HDGF, REXO4, G3BP1, WEE1,
LUZP1, ATP11C, BEND3, CALR, PLP2, PTGR3, ADA, SARAF, CDC45, CHAF1A, MSRB1, THRAP3, DDB1, MKI67, SMC3, CCNE1, NUP37, NOL8, BMP6, CDC6, IVD, ANXA2, CDCA7, FABP5, SERPINE2,
TECR, RAB3IP, RAB4A, MSN, EFTUD2, SLC25A10, DDX56, ZNF395, CEP170, BLM, RBBP4, FUBP1, MAN1C1, CD9, NDC80, PATL1, GSTO1, DPP3, PIGS, COA1, MXI1, NFKBID, WNK2, MTDH, IWS1,
RRBP1, GLO1, PPY, BIRC5, ATP6V0E1, MRPL12, UBIAD1, PLXND1, PSMG3, CBX5, TBL1XR1, USP1, GMDS, TCOF1, EFNA4, RUFY1, CACYBP, LMNB2, U2SURP, JPT2, CRTAP, ZNF121, MRPL16, IFNAR2, GFPT1,
HMGB1, UGDH, ZMYND19, GGA2, SAPCD2, KPNA3, PHF23, ZMYND11, TIAL1, IFT25, RTN3, ZNF704, PRR11, NUDT8, ALDH1B1, TMEM43, KIF20B, MID1IP1, GLB1, FBXO7, PHETA2, JAKMIP1, ARMC1, ZNF385B, VDAC1,
CEMIP2, SCFD2, BZW2, DTL, AKT1, BRIP1, HNRNPH3, DKC1, UXT, IRF2-DT, CLMN, DHPS, SLC19A1, E2F1, UCP2, NHERF1, NAT10, MLEC, CDC40, TK1, POLR1B, RNFT1-DT, MYO1B, KCNS3, CBR1,
HSD17B4, PRXL2A, SMARCD1, SLC31A1, TFDP1, HTRA2, TRMT2B, PARM1, SLC4A7, HNRNPC, NOL6, SEMA3G, MON1B, HSP90AB1, TUBA4A, ANKLE2, SNRPA, MRPS26, FOXRED1, C3orf70, RHOBTB2, HMGXB4, CD79B, GNAS, FOXJ3,
COPE, DENND3, NT5C2, CDKN3, GXYLT1, ATP1A4, NAT8, NCOA3, CHCHD7, DNAJB1, AK2, EIF4G1, SNX20, C12orf75, THAP2, SLC1A4, NLRP7, F2RL3, GFOD1, CBR3, LRRC47, INSIG1, NVL, ITGB5, SERBP1,
SIGMAR1, PDSS1, SLC25A5, DNAJA3, CEBPZ, SURF4, DHX33, CLDN10, CDC25C, MYO9B, EIF1AX, DDX46, PRMT1, PRPS2, MAN2A1, E2F2, ALDH5A1, PSME3, POLDIP3, SET, CHD1L, METTL2B, FIBP, HNRNPUL1, SLC38A5,
NCAPG2, KBTBD8, NEMP1, BROX, ARHGEF26, UGCG, HSPA8, RAB8A, FAH, HNRNPR, AACS, YEATS4, UBL4A, ATAD2, SOCS2, PCID2, CMBL, JPT1, MUSK, SIN3A, CPSF1, SLC39A6, HNRNPL, TCF7L1, BIN2,
EMID1, TCF12, NRROS, NUCKS1, BUB1B-PAK6, ASF1A, ICOSLG, THOC3, NUP93, MASTL, MTFR2, SRSF6, FKBP5, CIITA, DHCR7, MFNG, MYB, PGAM4, APOBEC3B, TXNDC15, MRPL21, RASA3, APP, RASA4, KCTD3,
SHCBP1, FANCM, STMN1, TMEM131L, POLGARF, NSD2, PTPN11, POC1A, PRSS16, NBPF8, PHKG2, TFAM, UTP25, FBL, RGS10, POLR1E, EXOSC5, HMGB2, DOCK2, FN3KRP, LDLRAP1, VPS72, VRK1, BRCA1, PRPSAP1,
UBE2C, FBXL7, VPS26B, RANGAP1, PSMG1, TOMM5, INTS13, PSMD11, BLOC1S2, MAPK14, HEMGN, RSBN1L, HASPIN, OXTR, ARL4C, TAF4B, SENP3, CRKL, LIME1, TOP2A, MPG, SAR1B, SLC39A10, PGBD5, ZNF69,
MARCHF9, GFI1, CHST11, PRKAR2A, TMEM121, SLC16A14, HSPD1, POLR1A, ATAD1, POLR2E, BRCA2, RACGAP1, ZNF652, TSEN54, SUV39H1, AP3S2, CKAP2L, NDC1, CCDC134, C14orf132, PRPF38A, SH3D19, RAD51, KATNAL1, ARL3,
ABRAXAS2, PSTPIP2, KIF18A, LSM11, STT3B, PHTF1, LIPI, MAP2K6, SF3B5, LMNB1, MZT1, AHCTF1, EIF4A1, HSP90B1, TTC7A, HELLS, ANP32A, CNOT9, IPO9, BUB3, HNRNPD, PDCD2, KANK2, ALMS1, C4orf46,
MPP2, MCM8, RFC4, SYK, FANCI, SLC52A2, ICMT, MCUB, RHNO1, PPP2R1B, RBM8A, HEATR3, CALM1, UNG, EDRF1, TTLL12, NCAPG, TINF2, SYNJ2, PDS5A, SRRT, PYDC1, CEBPG, H2AZ1, LOC112694756,
COPS8, QSER1, TMEM201, CSTF1, KNL1, ACTR3, CDCA5, EIF4A3, TRIP13, SOAT2, SP4, PHB2, IVNS1ABP, GLI3, ISOC2, SLBP, ERCC6L, AHSA1, LGI2, GAS6, MYH10, ATAD3A, NHP2, CBLL1, SNCAIP,
QSOX2, CKAP5, UBE2E2, WDR82, ZDHHC23, HNRNPU, DSCC1, INCENP, ITSN2, CCNB1, ORC6, SLC19A2, FAM120A, LAS1L, DOCK5, DHODH, GSTP1, SF3B3, ANAPC13, LYAR, CLINT1, SRSF1, KCNH8, YWHAQ, PSRC1,
RAB3A, KLHL42, TUBGCP4, VKORC1L1, FANCB, SLC16A10, SNRPD3, FAM111B, RAN, LASP1, PVR, GALK1, SFXN5, EYA3, PTPN7, RRN3, HAGHL, MACROH2A1, HNRNPAB, TFAP4, ATF4, DNMT1, POLR2M, B4GALT2, CCT8,
SLF1, ANXA11, XPO5, TENT2, PRELID1, TBC1D24, SRSF9, PSMD12, SLC39A8, RGS12, POLK, AURKA, GINS3, RSL1D1, AP3M2, CENPW, HMGA1, UBE2S, SLC30A9, USP13, MAGI3, SPTAN1, SNRPF, HMGN2, AXIN1,
PCBP1, MAPK1, POLD1, SLC35E1, STIP1, FAM78A, COPG1, RNF138, CCP110, HAUS6, TOR1B, SEPSECS, CCNB1IP1, CS, EIF4EBP1, TPX2, PRPS1L1, NAP1L4, RRM2, TMEM109, RAD21, SMAD2, C11orf96, GARNL3, CCT5,
EIF4H, DDN, DCAF1, MRM2, DYRK2, LPL, SEMA4A, LTBP4, BLMH, EIF1AD, PKP4, ARHGAP11A, RPUSD1, NUP205, LDHA, CCT7, STK24, NDUFAB1, GDF11, PFKFB3, MAP3K21, IGF2BP2, PPARGC1B, SPAG5, STK39,
NPR2, RFC5, CCDC77, MTR, AGTPBP1, RNF168, RALB, TRMT6, ENOX2, EZH2, FDFT1, PARPBP, SAE1, MRPL37, PCYT2, NEK2, CDC20, ZNF24, KIF22, ENC1, MORC2, GRK2, RCC2, ZNF551, CDCA8,
PKMYT1, OTULINL, TMX1, CDCA4, PTDSS1, CPNE8, RIOX2, PDIA4, KIF4A, EXOSC2, DCP2, TEDC2, ERMP1, IFRD2, SORD, SGO2, TRPM7, CKS1B, HNRNPA2B1, NUP50, NOS1AP, MARCKSL1, SMARCE1, ARPC1B, ABCC1,
CYB5B, TPI1, RAPGEF5, DHX15, SPOUT1, CDC37L1, ELOVL1, ARHGAP35, HSPA4, BARD1, PLK4, FKBP4, GANAB, ADGRG5, SHLD2, NUDT21, TAGLN2, MAL2, TMEM97, PIMREG, ZMIZ1, GMNN, KLF13, LMBR1, RBM15,
LBR, WDR1, PAFAH1B2, H2AZ2, TUFM, SLC35F2, E2F8, CCT2, PPM1G, DOCK10, ADGRA3, CTCF, CENPU, ECT2, SLC46A1, SRSF4, GART, CTPS1, FAM53C, ADD2, HELZ, DDX39A, CEP70, HSPA12A, GALNT6,
AMPD3, MBD4, CRACR2A, KIFC1, MIS12, IL17D, DDIAS, GPN1, RSPRY1, CENPN, GNL3, FDPS, SEPTIN2, ST3GAL6, CYP26A1, TDRD3, VPS13A, EARS2, ADISSP, SLC38A1, TMEM214, GADD45B, TEAD4, PRPF19, DDX41,
SFT2D2, RRP1B, SREBF1, NOP16, NUP54, CSRP1, ID2, WTAP, COPS6, GTPBP4, ESPL1, ESCO2, SFMBT2, COMMD2, SYNCRIP, SSB, NUDCD1, SGO1, XRCC6, DCTN3, EIF2S3, SPINT2, DHFR, PITX1, MCM10,
DSPP, XPOT, VDR, PPIH, TRAF7, CD164, PFKL, MVK, LRIF1, CTDSPL, SLC43A2, SACK1D, CSE1L, CDCA2, ISG20L2, TOMM22, RABIF, LMO7, UGP2, NAA50, PIF1, METTL16, CCNC, UBE2G2, ITSN1,
INIP, CORO1A, MTAP, PHB1, ARHGAP19, EAF1, TXNRD1, RSRC1, PANK3, RNF4, ITGB1, TYW3, NXT1, CHCHD2, AP1G1, KAT2B, SNRPA1, NT5DC2, EBPL, IMMT, RBM38, NCAPH, MRPL9, UBE2L6, ZNF678,
LIN54, ULK4, BAZ1A, TRIM14, FXYD5, RCCD1, CIDEB, HNRNPA0, CENPE, GLE1, SLF2, CREG1, SNRPD2, CARHSP1, DCTN5, MAT2A, CENPF, TPM3, CXXC5, PSPC1, PLK1, GSPT1, SLFN13, PRKCD, ADM,
MTCL1, DENND6B, TMEM183A, RNPS1, CDCA3, TACC1, NUP107, RCAN1, NR1D1, RLIM, TXN2, ATP2B4, CIAO2B, DENND2C, OSBPL8, SNRPB, ARHGAP45, PUM3, WDR4, UNC13B, SNU13, TMED9, CCT3, BHLHA15, LRRC58,
GOT2, BUB1, PPP3R1, TUBB2B, RFWD3, PGAM5, DBF4, NAPSA, ATG5, EIF5AL1, RAB7A, KIF20A, HAUS1, MZB1, CDK4, H2AX, PICALM, MYEOV, AZIN1, RAB36, ANAPC5, KIF15, HDAC2, SECTM1, XPO6,
MRFAP1L1, JTB, STARD7, PTGES3, MRPS2, RGCC, APEX1, TUBB4B, CERS6, RPN2, GATAD2A, SMC4, CCNF, HEATR1, HJURP, NUP155, GID8, GORASP2, ZMPSTE24, CHD4, METTL23, KIF11, SMC1A, TIMM50, UTP4,
TEX2, ARID1A, CDCA7L, SLC39A9, CDC25B, WDR62, CYFIP1, DEPDC1, PSMD13, YWHAB, FLOT2, TIMP2, CCDC86, KIF14, ARL5A, TRABD2A, AQR, PFDN6, GEN1, R3HDM1, VAT1, HLA-B, IDI1, TRIM59, PKDCC,
SFXN2, KIF2C, SHMT2, SSR3, SRPK1, CHRAC1, MOXD1, NT5C1A, SCD, EXD2, ANLN, OGFRL1, MMACHC, LDHB, TTF2, TMED8, NSMF, PTGS1, RBMX, QDPR, PA2G4, DUSP7, NCAPD2, SKA3, GUCD1,
MFAP1, SUZ12, RASSF3, CTNNA1, CHMP5, HMGN5, SLC1A5, ZNF503, RFC3, TXNDC5, NSUN2, STT3A, METTL26, FIRRM, RRP7A, PROSER1, TALDO1, PGP, TRAP1, XPO1, IER5L, MSH2, FAM161A, POLR1F, CLSPN,
ATP6V0A2, NOP56, POTEF, RTN4, NOP9, TLCD3A, PRDX1, NCAPD3, E2F7, CYB561D2, IPO5, RAD51AP1, PACSIN2, POLD3, TTC9, CNN2, LETM1, DHTKD1, TUBB, ACTL6A, PRKD3, PSME2, RELT, ANAPC1, NAV1,
ACOX1, PPP6C, TAF7, PBK, TWNK, FBXO21, DAZAP1, YARS1, NACC1, IDH2, UBE2L3, HMGB3, UQCRQ, TAF4, ATP11A, TSPAN3, SLC27A3, PKM, POLR3K, VASH2, RRM1, SKA1, GABPB1, KNTC1, UFM1,
FHOD1, UBE2J1, SEPTIN9, AMOTL1, P4HB, XPO4, BYSL, EBNA1BP2, MYORG, DLGAP5, PDXK, DCAF16, DCUN1D5, CXCR3, CHCHD3, KIF18B, GALNT14, ITPRIPL1, ERH, PIK3CA, MYBL2, CX3CR1, GLUL, ADSL, EPB41,
IMPDH1, PDLIM7, SCD5, PLEKHG5, TRMT2A, MPP3, KCTD9, KANSL3, RPRD1A, CD46, TCF19, FKBP11, HNRNPA1, MAPKAPK5, KCNH2, H3-3B, SHTN1, TOMM40, SDF4, KPNA2, PTMA, KNSTRN, PTBP1, CDT1, RRAD,
ARID2, RAD54L, RASA4B, CTDSP2, GNPNAT1, CASP2, SSRP1, EIF3A, KIAA1143, MSMO1, CCDC6, PAWR, GPD1L, PDIA3, PAFAH1B1, ITPRID2, AQP3, SMIM30, SPDL1, MCM7, SNTB2, RPL4, MRPL35, MRPL40, RAI14,
SUV39H2, PPP5C, SRSF7, RPN1, DHDDS, TOPBP1, RPL11, RAVER1, VDAC3, SMIM15, UMPS, HCFC1, KIF3B, EEF1E1, IQGAP3, RPS6KB2, POLA2, PPP1CA, BRIX1, BMP8B, MFSD2A, RUMY1, SEC61B, SLAIN2, TMPO,
DGUOK, HES6, S100A10, WDR3, CEP55, PTTG1, PRKDC, SSH2, CAP1, DNAJC9, LRP8, TICRR, CACNB3, RUSC1, ZWILCH, EEF2K, WDR74, MRTO4, PTPN3, TMBIM6, XRCC2, HMGCS1, MSH6, TOP3A, CCSAP,
KRR1, CDK2, POLD2, MANF, SKA2, ACSL4, L3MBTL2, EXO1, NASP, CPAP, CCND3, KLF16, TROAP, POLE3, ILF2, GTF3C4, CCNB2, GPC1, SV2C, PPIP5K2, LAMP5, CDK1, FARP1, TRABD, PPIA,
XRCC4, ANP32E, NUBP2, ASB2, MTMR1, ZNF598, MTHFD1, NME1, FOXN2, UCK2, SRP68, KIF24, KCNA3, KIAA1549, LEFTY2, SP3, UTP15, RUVBL1, SRSF2, ARHGEF9, EMP2, NUDT11, SND1, CLPP, TSR1,
CHEK2, PFN1, TBL1X, ADAMTS15, FEN1, NUDT5, VPS35, NDUFB11, UTP3, FLII, TOX4, SASH3, STIL, CDR2, LGALS1, ABI2, LMNA, SGCB, GLRX5, FUT8, PREX1, MESD, GINS1, DBI, SS18,
NLE1, KAT6A, SCN9A, CKS2, RNF145, TCERG1, PGK1, CHML, ZHX1, SLC16A7, EIF4E2, ACVR2B, MCM6, PRKCA, MAD2L1, FBXO48, MYO5C, MAGEH1, TRIM44, NUSAP1, LONP1, ATAD5, GJB2, MMS22L, TPGS2,
KPNB1, GLDC, ALDH18A1, CIP2A, TMEM106C, WDR5, MPZL1, OSBPL10, NOP58, RPL7L1, RCC1, CDC23, TENT5C, TARDBP, ZWINT, HADH, MTMR10, COLGALT1, TKT, GMPS, IMPA2, MLXIPL, ACLY, SLC29A1, UBE2T,
RAB3D, DHCR24, RBBP7, TSPAN33, KCNQ3, KIF23, DCBLD2, MAP3K20, KIF3C, MEMO1, RBBP8, DESI2, CHAF1B, TUBG1, YWHAH, PDCD7, PNN, PHAX, ALG8, CASP7, RAB33B, ARPC2, YWHAE, SOD1, CEP152,
P2RX5, SLC6A6, TDP1, ATP8B2, FOXK2, BID, ASPM, SUN1, MYC, CBX3, CHEK1, USB1, U2AF1, TUBA1B, SPINDOC, CD276, SAP130, TXNDC16, DHX9, VCL, DSG2, DTYMK, TIMM17A, SSR1, NIPAL3,
MCM4, SEPTIN11, SEPHS1, AURKB, CENPL, PSME3IP1, RPS6KB1, EPB41L2, CENPA, PM20D2, UBE2Q2, KDELR1, FLNA, DNAJB11, RB1CC1, TYMS, SMPD4, GTSE1, SEH1L, PUF60, RTKN, NIPA1, MRPS34, PDIA6, HLTF,
TUBGCP3, DNMT3B, PTMS, MMAB, DARS2, CEP57L1, ALYREF, THOP1, CD320, PRPF38B, DNAJC5, HMGCR, NPNT, PSMA2, ADAM15, SEC22B, TFAP2C, TP73, ELOVL5, SH3PXD2A, KHK, SLC71A2, SEPTIN6, SFXN1, TACC3,
PEG10, DDI2, MRPL18, HNRNPA3, SLC25A1, SLC5A3, SQLE, RBBP5, ZFAND6, HNRNPF, MGLL, TIMELESS, NTHL1, RNF169, POLR3H, ASF1B, SESN3, RDH11, IREB2, RANBP1, CEP72, ENPP1, FARSB, IST1, PPIG,
EFHD2, SDHA, SLC25A15, UBR7, WDR43, MYCBP, FOXM1, TONSL, SLC25A21, PRDX3

Set: GSE126463_4_v_2_pomalidomide_human
non treat disease multiple myeloma /variation wild type treated mm.1s human cell line peripheral blood vs arid2 kd disease multiple myeloma /variation knockdown non treated mm.1s human cell line peripheral blood (RummaGEO, )
Study: GSE126463
Link: https://rummageo.com/term-search?q=GSE126463
